CPC006 HEC108 6H-BRD-K25737009-40.0
Homo sapiens, Enrichr library LINCS L1000 Chem Pert

Set type: genes differentially expressed after treatment with a drug or compound
Resource: https://clue.io/

Up-regulated or higher (52):
- JPT2 (Jupiter microtubule associated homolog 2)
- DHRS12 (dehydrogenase/reductase 12)
- NPRL3 (NPR3 like, GATOR1 complex subunit)
- AHCYL2 (adenosylhomocysteinase like 2)
- NRXN3 (neurexin 3)
- PAX8 (paired box 8)
- TBXA2R (thromboxane A2 receptor)
- WWOX (WW domain containing oxidoreductase)
- CLDN7 (claudin 7)
- CCL25 (C-C motif chemokine ligand 25)
- SYNGR3 (synaptogyrin 3)
- ALDH3A1 (aldehyde dehydrogenase 3 family member A1)
- MVB12B (multivesicular body subunit 12B)
- AP3B1 (adaptor related protein complex 3 subunit beta 1)
- ARTN (artemin)
- EPOR (erythropoietin receptor)
- CTSL (cathepsin L)
- CGGBP1 (CGG triplet repeat binding protein 1)
- NR3C1 (nuclear receptor subfamily 3 group C member 1)
- GABRB3 (gamma-aminobutyric acid type A receptor subunit beta3)
- GBE1 (1,4-alpha-glucan branching enzyme 1)
- CCKAR (cholecystokinin A receptor)
- HSP90B1 (heat shock protein 90 beta family member 1)
- AAK1 (AP2 associated kinase 1)
- CMAS (cytidine monophosphate N-acetylneuraminic acid synthetase)
- ARID5B (AT-rich interaction domain 5B)
- CACNA1I (calcium voltage-gated channel subunit alpha1 I)
- INO80B (INO80 complex subunit B)
- COL1A1 (collagen type I alpha 1 chain)
- CHRNA3 (cholinergic receptor nicotinic alpha 3 subunit)
- JUN (Jun proto-oncogene, AP-1 transcription factor subunit)
- HSD17B11 (hydroxysteroid 17-beta dehydrogenase 11)
- DICER1 (dicer 1, ribonuclease III)
- UBQLN2 (ubiquilin 2)
- ESR1 (estrogen receptor 1)
- UNC93B1 (unc-93B1 regulator of TLR signaling)
- SMNDC1 (survival motor neuron domain containing 1)
- LEPR (leptin receptor)
- HEMK1 (HemK methyltransferase 1, mitochondrial release factors N(5)-glutamine)
- INTS9 (integrator complex subunit 9)
- CCDC6 (coiled-coil domain containing 6)
- MNAT1 (MNAT1 component of CDK activating kinase)
- GPR22 (G protein-coupled receptor 22)
- EPHA3 (EPH receptor A3)
- C6orf47 (chromosome 6 open reading frame 47)
- GRIN2A (glutamate ionotropic receptor NMDA type subunit 2A)
- AQP1 (aquaporin 1 (Colton blood group))
- AKR1A1 (aldo-keto reductase family 1 member A1)
- ASRGL1 (asparaginase and isoaspartyl peptidase 1)
- KIF5C (kinesin family member 5C)
- ABI2 (abl interactor 2)
- POLR2I (RNA polymerase II subunit I)

Down-regulated or lower (43):
ACO2 APC APPBP2 ARL2BP ASF1A BABAM2 BTBD7 CALM1 CCS CD320 CHD3 COPB2 CPOX DAXX DHRS2 DSP EGFR ELK4 ETHE1 FERMT2 FH GGA1 GINS1 GOLGA2 HLA-DMA
HRH4 IDH2 JMJD6 LINC01565 LMF2 MAPKAPK2 NOSIP PLEKHM1 RFX5 SOX11 TJP1 ZNF821 ZNF83 ZNF91 ZSCAN12 ZSCAN16 ZYX ZZEF1
